# NFKB1 INACTIVATION HUMAN GSE20667 CREEDSID GENE 2575 DOWN

Organism: Homo sapiens
Source: ChEA3 benchmark signatures
Content: genes that go down after a single transcription factor is knocked out, knocked down or overexpressed (GEO study)

Genes (281):
UQCRQ PTDSS1 RPS24 MCM2 YWHAQ ATIC NME1 SRM SNRPF SEC31B DUT UQCR11 RRM2 ZWINT ICAM2 COX6C HLA-A RPL34 OST4 TAX1BP3 FTL MTHFD1 BCAP31 GMFG BMI1
EIF4A1 UCHL3 IFI6 SNHG6 HSD17B10 ARPC3 CD99 TOMM22 RPL26 TOMM7 WDR83OS NDUFB3 DEK ERH RPL3 EBPL GALNT2 PRR13 RPS6 TXLNGY RPL41 SSR4 POLE3 PSAP RPL36
UQCR10 RPL12 NDUFS6 SH3TC1 GLRX5 DNMT1 PSMB8 RPS29 RPA3 SLC25A6 RPL31 LSM6 RPL19 PPIA MAL DANCR HMGN1 NDUFA13 GTF3A DTX1 UGP2 SPCS1 MRPS6 PTP4A2 LDHA
GNG5 LMO2 CD3D POP5 SERF2 LCK GLYR1 GABARAP CD1B RCC2 TRMT112 SOCS2 GSTP1 CDK2AP1 GNL3 ID3 STARD7 PET100 MRPS33 UHRF1 SEPTIN9 TRBC1 UQCRH BHLHE40 TMEM258
BOLA3 MCM6 STUB1 EMG1 MRPL57 PSME2 UNG MYD88 RPS14P3 TRDV3 LPCAT1 UBA52 RPS27 RNLS APEX1 PGK1 CD247 FIBP NOP58 COX5B MAD2L2 POLR2E ADI1 UBE2L6 AKR1B1
COPS9 FTH1P5 TCERG1 C1QBP AKR7A2 NAT10 UXT ITGAE GTF3C6 PRDX4 RPS18 GIMAP7 RPN2 RRS1 SRSF2 RPL23 MCM5 POLR2L MRPL17 TSPYL4 RANBP2 SELENOW HSP90AA1 GAPDH COX6B1
ATRAID ATP5PD TRMT5 MYC ADA CYBA BOLA2 HSPE1 TCF7 NDUFA3 HNRNPA0 RPS17 TAF10 SET NDUFB1 CMPK2 ATP5MC3 JTB SF3B5 DLEU1 NHP2 ZC3HAV1L RPL6 CDC25B RPL11
RPS2 MYB NORAD SMIM19 DARS1 OSTC PABIR2 PEBP1 TM9SF2 RPS13 MAPKAPK3 RGPD5 PARK7 TMED10 LSM5 CKLF TOMM5 COX8A TPST2 ATP5MG SASH3 ZFP36L2 ABLIM1 TM2D3 HMGN2
MCM3 DCTPP1 PSME1 RPL28 GPX4 CD244 IFITM1 COX14 TPI1 RPL10A NAXE NOP10 HSPA8 ODC1 ATP5PF RBBP7 NUCB2 SRSF9 RPL23A DMAC1 CD1E HP1BP3 AP3S1 RPL36A CDCA7L
SUB1 MZB1 NHERF1 NME1-NME2 PTGES3 RNF145 EVL HDHD2 SNRPD2 RPL22L1 HMGN3 EIF3CL METTL23 NOTCH1 GPX1 MEA1 GINS1 TIMM8B HIRA SS18L2 RPL38 CDK4 ATP5ME TMEM123 PCLAF
NXT1 SHQ1 CHCHD2 POLR2I PIK3CD ANP32B RPL35 CTPS1 TOMM6 LAMTOR2 PPA1 HENMT1 EEF1B2 RPL21 RPL13AP6 COX7A2 ATP5MC2 FABP5 CDKN2C COX7C NXN RPS20 CIB1 TMEM230 CD3G
CUTA SNRNP25 GIMAP2 EEF1A1 ATP5MC1 NDUFA11
